Organism: Mus musculus
Source: Enrichr library HDSigDB Mouse 2021
Set type: gene signatures collected for Huntington's disease research
Resource: https://www.hdinhd.org/

Genes (67):
- Acot11 (acyl-CoA thioesterase 11)
- Acss1 (acyl-CoA synthetase short-chain family member 1)
- Aldh1a7 (aldehyde dehydrogenase family 1, subfamily A7)
- Aldh1l1 (aldehyde dehydrogenase 1 family, member L1)
- Aldh6a1 (aldehyde dehydrogenase family 6, subfamily A1)
- Amer2 (APC membrane recruitment 2)
- Atp1b2 (ATPase, Na+/K+ transporting, beta 2 polypeptide)
- Camkk2 (calcium/calmodulin-dependent protein kinase kinase 2, beta)
- Ccdc136 (coiled-coil domain containing 136)
- Cit (citron)
- Clcn2 (chloride channel, voltage-sensitive 2)
- Clmn (calmin)
- Clu (clusterin)
- Cryab (crystallin, alpha B)
- Dglucy (D-glutamate cyclase)
- Efhd2 (EF hand domain containing 2)
- Entpd2 (ectonucleoside triphosphate diphosphohydrolase 2)
- Etnppl (ethanolamine phosphate phospholyase)
- F3 (coagulation factor III, tissue factor)
- Fdps (farnesyl diphosphate synthetase)
- Fn3k (fructosamine 3 kinase)
- Gas7 (growth arrest specific 7)
- Gja1 (gap junction protein, alpha 1)
- Gltp (glycolipid transfer protein)
- Glul (glutamate-ammonia ligase)
- Gria3 (glutamate receptor, ionotropic, AMPA3 (alpha 3))
- Hmgcs1 (3-hydroxy-3-methylglutaryl-Coenzyme A synthase 1)
- Itgb8 (integrin beta 8)
- Kcnj10 (potassium inwardly-rectifying channel, subfamily J, member 10)
- Lpcat4 (lysophosphatidylcholine acyltransferase 4)
- Lrrtm1 (leucine rich repeat transmembrane neuronal 1)
- Map6d1 (MAP6 domain containing 1)
- Ndrg2 (N-myc downstream regulated gene 2)
- Necab2 (N-terminal EF-hand calcium binding protein 2)
- Ngef (neuronal guanine nucleotide exchange factor)
- Nos1 (nitric oxide synthase 1, neuronal)
- Nubpl (nucleotide binding protein-like)
- Nudt18 (nudix hydrolase 18)
- Padi2 (peptidyl arginine deiminase, type II)
- Pex5l (peroxisomal biogenesis factor 5-like)
- Phkb (phosphorylase kinase beta)
- Pitpnc1 (phosphatidylinositol transfer protein, cytoplasmic 1)
- Plcl1 (phospholipase C-like 1)
- Prdx6 (peroxiredoxin 6)
- Prkcd (protein kinase C, delta)
- Prodh (proline dehydrogenase)
- Qdpr (quinoid dihydropteridine reductase)
- Rab3b (RAB3B, member RAS oncogene family)
- Ryr2 (ryanodine receptor 2, cardiac)
- Sec14l2 (SEC14-like lipid binding 2)
- Sema4a (sema domain, immunoglobulin domain (Ig), transmembrane domain (TM) and short cytoplasmic domain, (semaphorin) 4A)
- Serpine2 (serine (or cysteine) peptidase inhibitor, clade E, member 2)
- Sgta (small glutamine-rich tetratricopeptide repeat (TPR)-containing, alpha)
- Shank3 (SH3 and multiple ankyrin repeat domains 3)
- Slc18a2 (solute carrier family 18 (vesicular monoamine), member 2)
- Slc1a2 (solute carrier family 1 (glial high affinity glutamate transporter), member 2)
- Slc27a1 (solute carrier family 27 (fatty acid transporter), member 1)
- Slc4a4 (solute carrier family 4 (anion exchanger), member 4)
- Slc7a10 (solute carrier family 7 (cationic amino acid transporter, y+ system), member 10)
- Sparc (secreted acidic cysteine rich glycoprotein)
- Sparcl1 (SPARC-like 1)
- Spock2 (sparc/osteonectin, cwcv and kazal-like domains proteoglycan 2)
- Syt6 (synaptotagmin VI)
- Tcerg1 (transcription elongation regulator 1 (CA150))
- Tph2 (tryptophan hydroxylase 2)
- Tst (thiosulfate sulfurtransferase, mitochondrial)
- Ttyh1 (tweety family member 1)

Gene list: Down-regulated Proteins In The Midbrain Of R6/2 Vs WT PXD008099
